Organism: Homo sapiens
Source: Harmonizome dataset Carcinogenome Chemical Perturbation Carcinogenicity Signatures
Set type: small molecule perturbation
Association: gene-small molecule perturbation associations by differential expression of gene following small molecule perturbation
Measurement: gene expression by L1000 assay

Increased expression (10):
- ACAA1 (acetyl-CoA acyltransferase 1)
- MCUR1 (mitochondrial calcium uniporter regulator 1)
- GNA15 (G protein subunit alpha 15)
- HBA1 (hemoglobin subunit alpha 1)
- CYREN (cell cycle regulator of NHEJ)
- HJURP (Holliday junction recognition protein)
- PKIG (cAMP-dependent protein kinase inhibitor gamma)
- CREG1 (cellular repressor of E1A stimulated genes 1)
- GSTK1 (glutathione S-transferase kappa 1)
- OLFML2B (olfactomedin like 2B)

Decreased expression (19):
PSMB8 NPDC1 CHIC2 BASP1 TRAPPC3 PSMB9 HSPA1A VDAC1 BCOR CIAPIN1 MRPS15 IL4R NAV2 LPGAT1 COTL1 ANKRD36C FIP1L1 HLA-F MUC13

Gene set: CRCGN015_MCF10A.TP53.M_24H:K16
isobutyraldehyde 101.79 um perturbation at 24 h in MCF10A.TP53.M (Carcinogenome)
